# BRD-K49635910

Organism: Homo sapiens
Source: Harmonizome dataset LINCS L1000 CMAP Chemical Perturbation Consensus Signatures
Set type: small molecule perturbation
Association: gene-small molecule associations by differential expression of gene following small molecule perturbation
Measurement: gene expression by L1000 assay

Increased expression (220):
HSP90AA1, PTMA, RPS4X, CREB1, PCNP, PRELID3B, SYPL1, MS4A6A, CYB5R4, INA, SMC4, SSB, SP100, NDUFS1, SF3B1, SDHC, ALDH1L1, SELL, SMAD4, ETS2, WASF3, PMPCB, WRN, SERHL2, HSPE1,
UBE2V2, TMEM47, FZD6, IMMT, GABRB1, SDCBP, PMEL, PUM2, LRRC8D, CSNK1A1, TMED9, EYA3, ZNF334, PRDX3, MATR3, EIF3M, ELOVL2, PDS5B, RAB3D, GSTM1, ZNF33B, HPS5, DCT, LOC202181, ZFR,
RRAGA, SMAD5, CAAP1, CBR1, SEC23IP, IRF5, SLC45A2, GNL3, CLIC4, EVI2A, ACTR2, TYR, AKR1B10, ZIM2, SENP6, SOX10, SLC2A10, CPVL, SPANXD, CD59, ADSS2, PEX1, NMD3, SPG21, N4BP2L1,
HMGN1, TTLL4, SRP9, SMARCA5, GSTM2, CUL1, TBC1D1, GABRA5, NXF2, LARP7, PTPRJ, USP39, PSMA7, METTL3, SIPA1L3, ANP32E, PALLD, HSPD1, GPR37, RNF146, RSRC1, ASPH, RPS3A, CASD1, BEX4,
ERBIN, DARS2, TUBA4B, HDAC2, SLC7A7, RASA4, UIMC1, WASHC5, GNB3, TPD52, EREG, EYA2, SLC1A2, MFF, CDC50A, MELK, RPGR, UBE2I, MLLT10, TAF1C, BCKDHB, ELF1, PODXL, MYB, TRIP6,
KIDINS220, RPL18, B4GAT1, SLC29A1, AKAP9, ALCAM, FUBP1, ROPN1B, NIPBL, DHX32, EDA2R, CSDE1, PPP4R3A, GLIPR1, HSPA4, ZNF638, SLC41A3, GATM, DUSP11, ESD, SIRPA, SIM2, CD4, MYO1B, EXT1,
MACROH2A1, FBXO41, SV2B, HRK, ST8SIA4, SAV1, IDE, SGK2, MCFD2, GFUS, PPP1R13L, KRT81, RGS10, PRCP, HMGB1, STX7, ME2, ARL6IP5, CYP2R1, CCT8, CTNNB1, GMDS, CTBS, GLUD2, MARCHF7,
CDV3, BZW1, POSTN, GTF2H1, CAMKV, SYMPK, APBB1IP, ATP4B, SLC29A2, APOC1, ZNF85, STOML2, TRIM25, RAB40C, IRF8, SERPINB8, POT1, EAF2, PFDN2, LRIF1, CEP15, PPFIA2, PRKD3, CXCR5, USP13,
FCGR2A, PDE4B, TMEM248, AGPAT3, COPS8, KTN1, DNAH6, ARPC1A, ADGRE1, DOP1B, SREK1, ESRP1, PSMA1, RAD23B, MDM2, BMX, RFC2, SEPTIN2, PTP4A1, BMPR2

Decreased expression (257):
MAPK13, LAMA3, TBXA2R, TXK, TRH, PRF1, TNIP2, CCL2, BDKRB1, AIPL1, HOMER2, STX18, RUNX1, EPB42, CUTA, GP5, ANGPTL2, IRF1, SHB, ABHD14A, HDAC4, CD248, GNLY, WNT11, DENND2D,
FBLN1, OLFML1, FGF3, BAG5, HSPB8, GALNT6, LAMA2, GID4, ATG101, TM9SF3, NKG7, EXOC3, BPNT1, PYHIN1, WDR45, SELENBP1, HARS1, ADRA2A, SLC38A7, LAMC3, ARAF, SUOX, MYG1, KERA, BPGM,
SCN9A, HIF1AN, PIGG, DDX52, DUSP14, DHRS3, IDH3B, PLLP, ASPSCR1, TPSAB1, VPS4A, VPS50, SCN11A, TMUB2, WBP4, KLRF1, NSUN7, SRPRA, CD244, LUZP1, RMDN3, PIGT, RABEP2, DRAM1, ITGA9,
TAS2R9, SLC10A3, BABAM1, TMEM222, DDX4, TMEM115, ISLR, SLC25A31, ITIH5, KLRK1, FBLN2, TAS2R16, PTGDS, PAPPA2, ZBED2, NYX, ZNF695, TNFAIP6, POLR3B, SLC48A1, ZNF813, PJA1, BEAN1, KDM4D, SV2C,
SLC61A1, GZMH, COL21A1, PPP1R11, ACSL5, KLK12, TNFSF14, MAP2K5, SPTA1, RASSF1, GUCY1A2, CHRDL1, TRIM58, FAM3A, FZD10, RNF125, PRPS1L1, IL20RA, MMP2, GOLGA1, PRR5, GYPE, CLOCK, STK32B, S1PR5,
TTBK2, ADGRV1, GZMA, UTP14A, VWA1, CPB1, IL18RAP, ZNF592, GYPA, WFDC1, SVEP1, SPAG7, GSTK1, WHRN, CD3E, ZNF157, OTOR, CTAGE1, ANGEL2, PLSCR2, LDHAL6B, CXCR4, GPRC5D, QPRT, NEU2,
UBQLN3, TSBP1, RYBP, DHX30, NCALD, USP46, GRK4, UPK1A, WRNIP1, CD160, FASLG, SLC2A1, CFAP68, BRDT, CYB5R2, LY6G6C, ALAS2, ASXL1, PI3, FBXO21, SLC35F5, MPPE1, RAB8A, TNN, TAPBP,
TBX4, SLC5A1, XCL1, SPON2, SLC25A44, CHRNB4, STXBP2, TPH1, ECHDC2, BRAP, LINC00588, RIPK1, DDRGK1, RASAL2, ADAMTSL2, ELAC2, RBM10, VAMP2, MMP3, ALG3, GDAP2, FAXDC2, GFOD1, F2RL3, HIGD1B,
GP2, CSF3, CRISPLD2, PIH1D1, PTHLH, SLC24A3, GZMB, S100A6, FBLN5, MDK, TRPC6, POGLUT1, KLK11, NGFR, ACTR1A, OR3A2, PI4K2A, NPVF, AMMECR1, WFS1, FGF20, DPM3, TCTN1, PSPH, YOD1,
CST7, MUC1, SRD5A3, PSG1, NIBAN1, FBXW4P1, TBC1D2B, EVA1B, VSIG10, BCAS1, PAEP, TGFB3, ANAPC5, TNMD, WDTC1, CBLB, PAPOLG, VPS16, CDIPT, ATP9A, APEX2, BTBD7, GSTT1, CD177, TRAPPC14,
LIPC, CCN4, RHCE, ESRRB, PTP4A2, MROH7, PRDM1
